LJP006 HT29 24H-PD-0325901-3.33
Homo sapiens, Enrichr library LINCS L1000 Chem Pert

Set type: genes differentially expressed after treatment with a drug or compound
Resource: https://clue.io/

Up-regulated or higher (190):
OPTN, CFB, VDAC1, PDZK1IP1, FOSL2, MME, FGF9, DEFB1, SH3BGRL, ANXA4, TTC3, FLRT3, FCGBP, PBLD, CTSA, PIK3R3, TOX, HPGD, RARRES1, AKR1C1, F13A1, SERPINA1, CORO1B, PALLD, C3,
PRKCD, SEPHS2, KDM5D, TPP1, CCNG2, TNFSF13, SFXN3, BCL6, MTMR11, PROM1, MXI1, MAGEA3, FOXO4, PIK3IP1, SLC11A2, SLC44A4, BASP1, EPB41L3, GABARAP, SLC26A2, MAGED2, TST, OLFM4, PLPP1, PINK1,
LY75, TXNIP, MAST2, PCK1, KLHL24, ELF1, DDAH2, TMC5, GRN, LCN2, ACTN1, HLA-DQA1, HGD, UGT2B28, ALDH1A1, ABAT, PLCB1, AOC1, NRIP1, PIK3R1, MAF, HEY1, MUC13, PAN2, MINDY1,
ERBB2, TMT1A, GPX3, ERCC5, WLS, ORAI3, SELENBP1, PDZK1, MAOA, PBXIP1, SKAP2, FXYD2, VWA5A, IFI27, CBLB, WFDC2, UCP2, HSPB1, COL11A1, RSRP1, ASAP2, SAT1, SOX4, DIAPH2, NPC2,
DAPK1, EFHC1, PCBP2, TCN1, AKR1C3, CEBPA, REG1A, FUCA1, WNK1, ARHGEF3, AMACR, WDTC1, PIK3C2B, CES1, DDX3Y, CFI, GOLGA8H, KRT7, RGS1, TSPAN6, AAMDC, CYFIP2, FOXO3, SLC7A7, ABCG1,
NMRK1, SGK1, SLC4A4, SLC3A1, CALCOCO1, RPS4Y1, ELF3, CCNG1, MGST3, ANK3, DAB2, ADH1C, YPEL5, MAMLD1, HECA, BAZ2B, GPX4, TUBA1A, TOX3, VAT1, MVP, PSCA, SESN1, PSMB9, CDKN1C,
HOXC6, DDIT4, VGLL4, PSMB8, CP, PHYH, SELENOP, TNFSF10, ALDH3B1, GOLGA8A, CXADR, NEU1, NUPR1, SLPI, TSPAN8, HMOX1, AKR1C2, TSPAN31, TSC22D3, SLC67A1, FOLR1, RBKS, PCGF2, QPRT, MAN1C1,
MDK, ARMCX6, LYZ, CDK19, ARID4B, CEMIP2, DECR1, CDKN2C, SULT1A1, ATP9A, ERBB3, BAG6, TAX1BP3, SIDT2, ALDOB

Down-regulated or lower (140):
- PPIF (peptidylprolyl isomerase F)
- PAICS (phosphoribosylaminoimidazole carboxylase and phosphoribosylaminoimidazolesuccinocarboxamide synthase)
- CXCL11 (C-X-C motif chemokine ligand 11)
- BIRC5 (baculoviral IAP repeat containing 5)
- FAM3C (FAM3 metabolism regulating signaling molecule C)
- DDX21 (DExD-box helicase 21)
- RGS5 (regulator of G protein signaling 5)
- ALDH1A3 (aldehyde dehydrogenase 1 family member A3)
- SUV39H1 (SUV39H1 histone lysine methyltransferase)
- PTGS2 (prostaglandin-endoperoxide synthase 2)
- GZMB (granzyme B)
- SRM (spermidine synthase)
- GNG11 (G protein subunit gamma 11)
- NME1 (NME/NM23 nucleoside diphosphate kinase 1)
- UBE2C (ubiquitin conjugating enzyme E2 C)
- TCL1A (TCL1 family AKT coactivator A)
- MCM7 (minichromosome maintenance complex component 7)
- MCM10 (minichromosome maintenance 10 replication initiation factor)
- FGFBP1 (fibroblast growth factor binding protein 1)
- SPTSSA (serine palmitoyltransferase small subunit A)
- ANP32E (acidic nuclear phosphoprotein 32 family member E)
- ENO1 (enolase 1)
- PCNA (proliferating cell nuclear antigen)
- RRM2 (ribonucleotide reductase regulatory subunit M2)
- RRM1 (ribonucleotide reductase catalytic subunit M1)
- GINS1 (GINS complex subunit 1)
- MCM5 (minichromosome maintenance complex component 5)
- GPR37 (G protein-coupled receptor 37)
- UBE2S (ubiquitin conjugating enzyme E2 S)
- RUBCNL (rubicon like autophagy enhancer)
- TMPO (thymopoietin)
- POLE2 (DNA polymerase epsilon 2, accessory subunit)
- PHLDA1 (pleckstrin homology like domain family A member 1)
- GINS2 (GINS complex subunit 2)
- OIP5 (Opa interacting protein 5)
- TRIP13 (thyroid hormone receptor interactor 13)
- SLC5A6 (solute carrier family 5 member 6)
- PBK (PDZ binding kinase)
- P2RX5 (purinergic receptor P2X 5)
- CCNA2 (cyclin A2)
- CENPU (centromere protein U)
- CHEK2 (checkpoint kinase 2)
- GNLY (granulysin)
- MELK (maternal embryonic leucine zipper kinase)
- TMEM158 (transmembrane protein 158)
- DNAJA3 (DnaJ heat shock protein family (Hsp40) member A3)
- IARS1 (isoleucyl-tRNA synthetase 1)
- PNO1 (partner of NOB1 homolog)
- EREG (epiregulin)
- EIF5A (eukaryotic translation initiation factor 5A)
- ELOVL6 (ELOVL fatty acid elongase 6)
- HAT1 (histone acetyltransferase 1)
- ODC1 (ornithine decarboxylase 1)
- AGPAT5 (1-acylglycerol-3-phosphate O-acyltransferase 5)
- EIF1AX (eukaryotic translation initiation factor 1A X-linked)
- EXOSC2 (exosome component 2)
- ATAD2 (ATPase family AAA domain containing 2)
- MCM3 (minichromosome maintenance complex component 3)
- DTL (denticleless E3 ubiquitin protein ligase adapter)
- TIPIN (TIMELESS interacting protein)
- MRPS12 (mitochondrial ribosomal protein S12)
- CCNF (cyclin F)
- FKBP11 (FKBP prolyl isomerase 11)
- CDC20 (cell division cycle 20)
- FST (follistatin)
- C1QBP (complement C1q binding protein)
- HMGB2 (high mobility group box 2)
- MYC (MYC proto-oncogene, bHLH transcription factor)
- RFC3 (replication factor C subunit 3)
- TK1 (thymidine kinase 1)
- CKS2 (CDC28 protein kinase regulatory subunit 2)
- ABCE1 (ATP binding cassette subfamily E member 1)
- MKI67 (marker of proliferation Ki-67)
- ADAM9 (ADAM metallopeptidase domain 9)
- CDC6 (cell division cycle 6)
- PUS7 (pseudouridine synthase 7)
- MCM4 (minichromosome maintenance complex component 4)
- CAV1 (caveolin 1)
- MRPL12 (mitochondrial ribosomal protein L12)
- CHST2 (carbohydrate sulfotransferase 2)
- RANBP1 (RAN binding protein 1)
- MCM6 (minichromosome maintenance complex component 6)
- PYCR1 (pyrroline-5-carboxylate reductase 1)
- PNP (purine nucleoside phosphorylase)
- SPINK5 (serine peptidase inhibitor Kazal type 5)
- CNN3 (calponin 3)
- CEP55 (centrosomal protein 55)
- PRMT1 (protein arginine methyltransferase 1)
- CD9 (CD9 molecule)
- PLK1 (polo like kinase 1)
- CPE (carboxypeptidase E)
- HSPD1 (heat shock protein family D (Hsp60) member 1)
- POLR1G (RNA polymerase I subunit G)
- EFEMP1 (EGF-like fibulin extracellular matrix protein 1)
- GAL (galanin and GMAP prepropeptide)
- BYSL (bystin like)
- FABP5 (fatty acid binding protein 5)
- HOPX (HOP homeobox)
- NPM3 (nucleophosmin/nucleoplasmin 3)
- NOP16 (NOP16 nucleolar protein)
- NOLC1 (nucleolar and coiled-body phosphoprotein 1)
- TYMS (thymidylate synthetase)
- TUBB4B (tubulin beta 4B class IVb)
- HSPA8 (heat shock protein family A (Hsp70) member 8)
- IPO7 (importin 7)
- DLC1 (DLC1 Rho GTPase activating protein)
- DUSP6 (dual specificity phosphatase 6)
- PHLDA2 (pleckstrin homology like domain family A member 2)
- LDHB (lactate dehydrogenase B)
- MCM2 (minichromosome maintenance complex component 2)
- LMNB2 (lamin B2)
- TPX2 (TPX2 microtubule nucleation factor)
- ASNS (asparagine synthetase (glutamine-hydrolyzing))
- FAM216A (family with sequence similarity 216 member A)
- POLE3 (DNA polymerase epsilon 3, accessory subunit)
- MAD2L1 (mitotic arrest deficient 2 like 1)
- LSM1 (LSM1 homolog, mRNA degradation associated)
- FOSL1 (FOS like 1, AP-1 transcription factor subunit)
- STEAP3 (STEAP3 metalloreductase)
- XIST (X inactive specific transcript)
- VRK1 (VRK serine/threonine kinase 1)
- NOC3L (NOC3 like DNA replication regulator)
- IER3 (immediate early response 3)
- HPRT1 (hypoxanthine phosphoribosyltransferase 1)
- BOP1 (BOP1 ribosomal biogenesis factor)
- DPH2 (diphthamide biosynthesis 2)
- HSP90AB1 (heat shock protein 90 alpha family class B member 1)
- CDK1 (cyclin dependent kinase 1)
- COL3A1 (collagen type III alpha 1 chain)
- WDR43 (WD repeat domain 43)
- CD320 (CD320 molecule)
- FEN1 (flap structure-specific endonuclease 1)
- FBL (fibrillarin rRNA 2'-O-methyltransferase)
- MRTO4 (MRT4 homolog, ribosome maturation factor)
- COL1A2 (collagen type I alpha 2 chain)
- DONSON (DNA replication fork stabilization factor DONSON)
- DKK1 (dickkopf Wnt signaling pathway inhibitor 1)
- PPAT (phosphoribosyl pyrophosphate amidotransferase)
- CDC25A (cell division cycle 25A)
- PUM3 (pumilio RNA binding family member 3)
